CPC013 NPC 24H-BRD-A75931230-10.0
Homo sapiens, Enrichr library LINCS L1000 Chem Pert

Set type: genes differentially expressed after treatment with a drug or compound
Resource: https://clue.io/

Up-regulated or higher (129):
- AAGAB (alpha and gamma adaptin binding protein)
- AARS1 (alanyl-tRNA synthetase 1)
- ACAD8 (acyl-CoA dehydrogenase family member 8)
- AFF1 (ALF transcription elongation factor 1)
- AGPAT5 (1-acylglycerol-3-phosphate O-acyltransferase 5)
- AKAP9 (A-kinase anchoring protein 9)
- ALG8 (ALG8 alpha-1,3-glucosyltransferase)
- ANXA2P1 (annexin A2 pseudogene 1)
- ANXA2P2 (annexin A2 pseudogene 2)
- ARHGAP19 (Rho GTPase activating protein 19)
- ARHGAP22 (Rho GTPase activating protein 22)
- ARHGDIA (Rho GDP dissociation inhibitor alpha)
- ARHGEF10 (Rho guanine nucleotide exchange factor 10)
- ARHGEF12 (Rho guanine nucleotide exchange factor 12)
- ARMC6 (armadillo repeat containing 6)
- ATP5PF (ATP synthase peripheral stalk subunit F6)
- ATRX (ATRX chromatin remodeler)
- BTF3P11 (basic transcription factor 3 pseudogene 11)
- CACNB2 (calcium voltage-gated channel auxiliary subunit beta 2)
- CAPG (capping actin protein, gelsolin like)
- CCND2 (cyclin D2)
- CD4 (CD4 molecule)
- CDC42EP4 (CDC42 effector protein 4)
- CDT1 (chromatin licensing and DNA replication factor 1)
- CEBPZ (CCAAT enhancer binding protein zeta)
- CHP2 (calcineurin like EF-hand protein 2)
- COL4A3 (collagen type IV alpha 3 chain)
- CRLF3 (cytokine receptor like factor 3)
- CTRB2 (chymotrypsinogen B2)
- CTSE (cathepsin E)
- CYP2R1 (cytochrome P450 family 2 subfamily R member 1)
- DEPTOR (DEP domain containing MTOR interacting protein)
- DTNA (dystrobrevin alpha)
- ENDOU (endonuclease, poly(U) specific)
- FBLN2 (fibulin 2)
- FERMT2 (FERM domain containing kindlin 2)
- FLNA (filamin A)
- FLT1 (fms related receptor tyrosine kinase 1)
- FRMPD1 (FERM and PDZ domain containing 1)
- GFI1 (growth factor independent 1 transcriptional repressor)
- GINS3 (GINS complex subunit 3)
- GPD2 (glycerol-3-phosphate dehydrogenase 2)
- GSAP (gamma-secretase activating protein)
- GUF1 (GTP binding elongation factor GUF1)
- HAVCR1 (hepatitis A virus cellular receptor 1)
- HOMER2 (homer scaffold protein 2)
- HTR5A (5-hydroxytryptamine receptor 5A)
- ICOS (inducible T cell costimulator)
- IFNAR1 (interferon alpha and beta receptor subunit 1)
- IGHM (immunoglobulin heavy constant mu)
- IKZF1 (IKAROS family zinc finger 1)
- IL16 (interleukin 16)
- IL5RA (interleukin 5 receptor subunit alpha)
- IL6ST (interleukin 6 cytokine family signal transducer)
- INF2 (inverted formin 2)
- INVS (inversin)
- ITGA2B (integrin subunit alpha 2b)
- ITGA5 (integrin subunit alpha 5)
- ITGA6 (integrin subunit alpha 6)
- ITGA7 (integrin subunit alpha 7)
- ITPKC (inositol-trisphosphate 3-kinase C)
- ITPR1 (inositol 1,4,5-trisphosphate receptor type 1)
- KCNJ12 (potassium inwardly rectifying channel subfamily J member 12)
- KDM4A (lysine demethylase 4A)
- KLHL9 (kelch like family member 9)
- KRAS (KRas proto-oncogene, GTPase)
- KRT31 (keratin 31)
- LMO4 (LIM domain only 4)
- LMX1B (LIM homeobox transcription factor 1 beta)
- LRP3 (LDL receptor related protein 3)
- MAP2K3 (mitogen-activated protein kinase kinase 3)
- MLEC (malectin)
- MLNR (motilin receptor)
- MPZL1 (myelin protein zero like 1)
- NEU2 (neuraminidase 2)
- NFKBIA (NFKB inhibitor alpha)
- NGB (neuroglobin)
- NPAS2 (neuronal PAS domain protein 2)
- NPEPL1 (aminopeptidase like 1)
- NPR1 (natriuretic peptide receptor 1)
- NPY4R (neuropeptide Y receptor Y4)
- NRG1 (neuregulin 1)
- NRXN2 (neurexin 2)
- NUBP2 (NUBP iron-sulfur cluster assembly factor 2, cytosolic)
- NUDT9 (nudix hydrolase 9)
- ORC1 (origin recognition complex subunit 1)
- PDE4DIP (phosphodiesterase 4D interacting protein)
- PDGFRL (platelet derived growth factor receptor like)
- PIGV (phosphatidylinositol glycan anchor biosynthesis class V)
- PIP (prolactin induced protein)
- PIP4K2A (phosphatidylinositol-5-phosphate 4-kinase type 2 alpha)
- POLR2E (RNA polymerase II, I and III subunit E)
- POLR2K (RNA polymerase II, I and III subunit K)
- PPFIBP1 (PPFIB scaffold protein 1)
- PRX (periaxin)
- PSMB1 (proteasome 20S subunit beta 1)
- PTK2B (protein tyrosine kinase 2 beta)
- RBMS1 (RNA binding motif single stranded interacting protein 1)
- REEP4 (receptor accessory protein 4)
- RFX1 (regulatory factor X1)
- RPA1 (replication protein A1)
- RPAIN (RPA interacting protein)
- RREB1 (ras responsive element binding protein 1)
- RTN3 (reticulon 3)
- SCCPDH (saccharopine dehydrogenase (putative))
- SIGLEC8 (sialic acid binding Ig like lectin 8)
- SNX11 (sorting nexin 11)
- SPICE1 (spindle and centriole associated protein 1)
- STK38 (serine/threonine kinase 38)
- TAF6 (TATA-box binding protein associated factor 6)
- TALDO1 (transaldolase 1)
- TANC2 (tetratricopeptide repeat, ankyrin repeat and coiled-coil containing 2)
- TAPBPL (TAP binding protein like)
- TBC1D1 (TBC1 domain family member 1)
- TBX10 (T-box transcription factor 10)
- TCF12 (transcription factor 12)
- TCF3 (transcription factor 3)
- TCP10L3 (t-complex 10 like 3 (pseudogene))
- TJAP1 (tight junction associated protein 1)
- TNFRSF11B (TNF receptor superfamily member 11b)
- TXNRD1 (thioredoxin reductase 1)
- UBR7 (ubiquitin protein ligase E3 component n-recognin 7)
- VAMP3 (vesicle associated membrane protein 3)
- VEGFA (vascular endothelial growth factor A)
- WSB1 (WD repeat and SOCS box containing 1)
- XK (X-linked Kx blood group antigen, Kell and VPS13A binding protein)
- ZBTB24 (zinc finger and BTB domain containing 24)
- ZKSCAN5 (zinc finger with KRAB and SCAN domains 5)
- ZNF451 (zinc finger protein 451)

Down-regulated or lower (94):
- ACO1 (aconitase 1)
- ADCY2 (adenylate cyclase 2)
- ADGRB3 (adhesion G protein-coupled receptor B3)
- AKAP13 (A-kinase anchoring protein 13)
- ALOX12 (arachidonate 12-lipoxygenase, 12S type)
- ANGPT2 (angiopoietin 2)
- AP3S2 (adaptor related protein complex 3 subunit sigma 2)
- ARHGAP33 (Rho GTPase activating protein 33)
- ARHGAP35 (Rho GTPase activating protein 35)
- ARID1A (AT-rich interaction domain 1A)
- ASGR2 (asialoglycoprotein receptor 2)
- ASPH (aspartate beta-hydroxylase)
- ATP2A3 (ATPase sarcoplasmic/endoplasmic reticulum Ca2+ transporting 3)
- ATXN7L1 (ataxin 7 like 1)
- AVEN (apoptosis and caspase activation inhibitor)
- BTC (betacellulin)
- C6orf47 (chromosome 6 open reading frame 47)
- CABP1 (calcium binding protein 1)
- CACYBP (calcyclin binding protein)
- CADM4 (cell adhesion molecule 4)
- CALCRL (calcitonin receptor like receptor)
- CALM1 (calmodulin 1)
- CASP1 (caspase 1)
- CCND3 (cyclin D3)
- CD59 (CD59 molecule (CD59 blood group))
- CDC25A (cell division cycle 25A)
- CDH2 (cadherin 2)
- CEACAM5 (CEA cell adhesion molecule 5)
- CEBPE (CCAAT enhancer binding protein epsilon)
- COL10A1 (collagen type X alpha 1 chain)
- COL11A1 (collagen type XI alpha 1 chain)
- CORO1A (coronin 1A)
- CPNE1 (copine 1)
- CRB1 (crumbs cell polarity complex component 1)
- CRHR1 (corticotropin releasing hormone receptor 1)
- CRK (CRK proto-oncogene, adaptor protein)
- DAXX (death domain associated protein)
- DCAF13 (DDB1 and CUL4 associated factor 13)
- DENR (density regulated re-initiation and release factor)
- DHRS2 (dehydrogenase/reductase 2)
- DKK3 (dickkopf Wnt signaling pathway inhibitor 3)
- DLGAP1 (DLG associated protein 1)
- DLK2 (delta like non-canonical Notch ligand 2)
- DOT1L (DOT1 like histone lysine methyltransferase)
- DPY19L2P2 (DPY19L2 pseudogene 2)
- EIF5A2 (eukaryotic translation initiation factor 5A2)
- EML3 (EMAP like 3)
- EPS8 (EGFR pathway substrate 8, signaling adaptor)
- ESS2 (ess-2 spliceosome associated protein)
- EXOC3 (exocyst complex component 3)
- FADS3 (fatty acid desaturase 3)
- FAM149B1 (family with sequence similarity 149 member B1)
- FAT1 (FAT atypical cadherin 1)
- FLOT1 (flotillin 1)
- GAPDH (glyceraldehyde-3-phosphate dehydrogenase)
- GOLGB1 (golgin B1)
- GPRASP3 (G protein-coupled receptor associated sorting protein family member 3)
- GRID2 (glutamate ionotropic receptor delta type subunit 2)
- HCG4 (HLA complex group 4)
- HNRNPL (heterogeneous nuclear ribonucleoprotein L)
- ITGB3 (integrin subunit beta 3)
- LINC00588 (long independently transcribed non-coding RNA 588)
- LINC01558 (long intergenic non-protein coding RNA 1558)
- LONRF3 (LON peptidase N-terminal domain and ring finger 3)
- LPAR2 (lysophosphatidic acid receptor 2)
- LSR (lipolysis stimulated lipoprotein receptor)
- MAPKAPK5 (MAPK activated protein kinase 5)
- NPBWR2 (neuropeptides B and W receptor 2)
- NR2F6 (nuclear receptor subfamily 2 group F member 6)
- NTRK2 (neurotrophic receptor tyrosine kinase 2)
- PIK3R4 (phosphoinositide-3-kinase regulatory subunit 4)
- PMP22 (peripheral myelin protein 22)
- PMPCA (peptidase, mitochondrial processing subunit alpha)
- PNLIPRP2 (pancreatic lipase related protein 2 (gene/pseudogene))
- PPID (peptidylprolyl isomerase D)
- QTGAL (queuosine-tRNA galactosyltransferase)
- RARB (retinoic acid receptor beta)
- RETREG2 (reticulophagy regulator family member 2)
- RPL39L (ribosomal protein L39 like)
- RRN3 (RNA polymerase I transcription factor RRN3)
- RSRP1 (arginine and serine rich protein 1)
- SLC35F6 (solute carrier family 35 member F6)
- ST3GAL6 (ST3 beta-galactoside alpha-2,3-sialyltransferase 6)
- STAT5B (signal transducer and activator of transcription 5B)
- YME1L1 (YME1 like 1 ATPase)
- ZNF783 (zinc finger protein 783)
- ZNF79 (zinc finger protein 79)
- ZNF821 (zinc finger protein 821)
- ZNF83 (zinc finger protein 83)
- ZNF862 (zinc finger protein 862)
- ZNF91 (zinc finger protein 91)
- ZNHIT2 (zinc finger HIT-type containing 2)
- ZNHIT6 (zinc finger HIT-type containing 6)
- ZSCAN12 (zinc finger and SCAN domain containing 12)
